Organism: Homo sapiens
Source: Harmonizome dataset Tahoe Therapeutics Tahoe 100M Perturbation Atlas
Set type: drug perturbation
Association: gene-drug perturbation associations by differential expression of gene following drug perturbation
Measurement: gene expression by RNA-seq

Increased expression (100):
- AKAP12 (A-kinase anchoring protein 12)
- GRAMD1B (GRAM domain containing 1B)
- PDE4D (phosphodiesterase 4D)
- IGFBP3 (insulin like growth factor binding protein 3)
- FTH1 (ferritin heavy chain 1)
- MCL1 (MCL1 apoptosis regulator, BCL2 family member)
- DOCK4 (dedicator of cytokinesis 4)
- ERO1A (endoplasmic reticulum oxidoreductase 1 alpha)
- ROBO2 (roundabout guidance receptor 2)
- PITPNC1 (phosphatidylinositol transfer protein cytoplasmic 1)
- PLOD2 (procollagen-lysine,2-oxoglutarate 5-dioxygenase 2)
- THSD4 (thrombospondin type 1 domain containing 4)
- GBE1 (1,4-alpha-glucan branching enzyme 1)
- CXCL8 (C-X-C motif chemokine ligand 8)
- FNDC3B (fibronectin type III domain containing 3B)
- SAMD4A (sterile alpha motif domain containing 4A)
- PYGL (glycogen phosphorylase L)
- FOS (Fos proto-oncogene, AP-1 transcription factor subunit)
- TM4SF1 (transmembrane 4 L six family member 1)
- ITGA2 (integrin subunit alpha 2)
- HSPA8 (heat shock protein family A (Hsp70) member 8)
- POTEF (POTE ankyrin domain family member F)
- LAMC2 (laminin subunit gamma 2)
- ARHGAP26 (Rho GTPase activating protein 26)
- ABL2 (ABL proto-oncogene 2, non-receptor tyrosine kinase)
- EGFR (epidermal growth factor receptor)
- SOD2 (superoxide dismutase 2)
- EGR1 (early growth response 1)
- VPS13B (vacuolar protein sorting 13 homolog B)
- ELL2 (elongation factor for RNA polymerase II 2)
- ERRFI1 (ERBB receptor feedback inhibitor 1)
- BRD2 (bromodomain containing 2)
- PHLDB2 (pleckstrin homology like domain family B member 2)
- FMNL2 (formin like 2)
- HIVEP2 (HIVEP zinc finger 2)
- ATXN1 (ataxin 1)
- MACF1 (microtubule actin crosslinking factor 1)
- IL6 (interleukin 6)
- NAV3 (neuron navigator 3)
- SMOC1 (SPARC related modular calcium binding 1)
- COPA (coat protein complex I subunit alpha)
- FLNB (filamin B)
- GPRC5A (G protein-coupled receptor class C group 5 member A)
- AGAP1 (ArfGAP with GTPase domain, ankyrin repeat and PH domain 1)
- PTPRM (protein tyrosine phosphatase receptor type M)
- ARIH1 (ariadne RBR E3 ubiquitin protein ligase 1)
- DOCK5 (dedicator of cytokinesis 5)
- MAP4K4 (mitogen-activated protein kinase kinase kinase kinase 4)
- ASAP2 (ArfGAP with SH3 domain, ankyrin repeat and PH domain 2)
- USP34 (ubiquitin specific peptidase 34)
- CMIP (c-Maf inducing protein)
- NUMB (NUMB endocytic adaptor protein)
- SIPA1L1 (signal induced proliferation associated 1 like 1)
- IMMP2L (inner mitochondrial membrane peptidase subunit 2)
- ANGPTL4 (angiopoietin like 4)
- FAM107B (family with sequence similarity 107 member B)
- HNRNPA1 (heterogeneous nuclear ribonucleoprotein A1)
- RICTOR (RPTOR independent companion of MTOR complex 2)
- MT2A (metallothionein 2A)
- MGAT5 (alpha-1,6-mannosylglycoprotein 6-beta-N-acetylglucosaminyltransferase)
- MAML3 (mastermind like transcriptional coactivator 3)
- ZEB1 (zinc finger E-box binding homeobox 1)
- PKM (pyruvate kinase M1/2)
- BTBD9 (BTB domain containing 9)
- MSN (moesin)
- P4HB (prolyl 4-hydroxylase subunit beta)
- SERPINE2 (serpin family E member 2)
- CYP24A1 (cytochrome P450 family 24 subfamily A member 1)
- ZSWIM6 (zinc finger SWIM-type containing 6)
- KCNMA1 (potassium calcium-activated channel subfamily M alpha 1)
- PPFIBP1 (PPFIB scaffold protein 1)
- SFPQ (splicing factor proline and glutamine rich)
- GLIS3 (GLIS family zinc finger 3)
- NF1 (neurofibromin 1)
- PTPRJ (protein tyrosine phosphatase receptor type J)
- SEC31A (SEC31 homolog A, COPII component)
- LDHA (lactate dehydrogenase A)
- DIP2B (DIP2 acetate--CoA ligase B (putative))
- GOLGB1 (golgin B1)
- PPP1R15A (protein phosphatase 1 regulatory subunit 15A)
- ARF4 (ARF GTPase 4)
- SLC2A3 (solute carrier family 2 member 3)
- SNX14 (sorting nexin 14)
- WAC (WW domain containing adaptor with coiled-coil)
- MORF4L2 (mortality factor 4 like 2)
- INHBA (inhibin subunit beta A)
- CDCP1 (CUB domain containing protein 1)
- NDRG1 (N-myc downstream regulated 1)
- EPAS1 (endothelial PAS domain protein 1)
- SHANK2 (SH3 and multiple ankyrin repeat domains 2)
- GOLGA4 (golgin A4)
- HLA-B (major histocompatibility complex, class I, B)
- HSP90B1 (heat shock protein 90 beta family member 1)
- TNFAIP8 (TNF alpha induced protein 8)
- RPL3 (ribosomal protein L3)
- ATP11A (ATPase phospholipid transporting 11A)
- MED13 (mediator complex subunit 13)
- SH3KBP1 (SH3 domain containing kinase binding protein 1)
- UAP1 (UDP-N-acetylglucosamine pyrophosphorylase 1)
- P4HA1 (prolyl 4-hydroxylase subunit alpha 1)

Decreased expression (100):
HSP90AA1, TMSB10, GAPDH, FTL, TXNRD1, PABPC1, PTMA, RPL19, VIM, PM20D1, HSPA5, RPL23, WDR43, TOP2A, FGB, RPS4Y1, RPS21, NQO1, CYP1B1, SLC38A2, USP3, RTN4, TFPI2, MKLN1, NEGR1,
RAD21, AP2B1, NTN4, RPS19, RPLP1, CAVIN1, S100A6, KCNQ5, HNRNPA2B1, TMEM123, MBNL1, ANXA2, PAWR, HIF1A, SRGN, RPL8, CHN1, CYRIB, ATP5F1B, MYL12B, RHEB, SYNE2, ECT2, GNAI1, RPS27A,
LMNA, NUCKS1, BICC1, RPL36, YBX3, TUBB, IST1, YWHAE, HDAC9, RPLP0, ACACA, GARS1, SEMA3A, CCT5, RPS24, PFN1, RPL5, PRKDC, RPL32, RPL35A, HMGA1, RPS29, RPL11, ADGRG6, SYNCRIP,
RPL37A, RPS25, KHDC4, ANLN, CALM2, RPL34, RSL1D1, NOP58, TPD52, FGG, ANKRD28, RPL31, RPS23, ERBIN, YWHAB, CRIM1, PLEKHB2, THBS1, JAK1, ENAH, TFG, RHOA, NOLC1, RPS5, VCL

Set: Radotinib_NCI-H2030
Radotinib perturbation in NCI-H2030 cell line (Tahoe Therapeutics)
